mebendazole-7370
Homo sapiens, Harmonizome dataset CMAP Signatures of Differentially Expressed Genes for Small Molecules

Set type: small molecule perturbation
Association: gene-small molecule associations by differential expression of gene following small molecule perturbation
Measurement: gene expression by microarray

Increased expression (100):
AKR1C2, ALDH1L1, ANKMY1, ARHGAP35, ARHGAP45, ARIH2, ARMC8, C1orf116, CACNB3, CACYBP, CASP2, CBFA2T2, CES2, CFLAR, CHAC1, CHRNA9, CLDN11, CNIH3, CNN2, CNOT4, CXCL2, CXCL8, DCTN1, DDIT3, DHODH,
DSC2, DUSP1, ETS2, FAS, FBN2, FST, G3BP1, GADD45A, GPR161, HBEGF, HOXC4, HS1BP3, HSF1, IL11, IL32, IL6, INO80B, KCTD7, KDM2A, KLF6, KRABD4, KRT34, KRT6B, LIG3, LIN7C,
LINC00260, LPIN1, MMP16, MYOZ3, NAA80, NF2, NUPR1, ORC5, OSGIN1, PAPOLA, PDE4D, PDGFB, PDLIM5, PPP1R3D, PPP4R3B, PRKAB2, PRKAR1B, PSKH1, RASSF1, RBM12B, RGS4, RPL28, S1PR1, SARM1, SAT1,
SEC31A, SLC12A4, SLC29A2, SLC30A1, SLC35C1, SMC4, SND1-IT1, SOX4, SPATA2L, STC1, SYT1, TAF6L, TAGLN3, TAOK1, TENM1, TGFB1I1, TLN2, TMEM242, TRAF2, TRIB3, TRIO, TSFM, WSB1, ZNF137P, ZNF606

Decreased expression (98):
- ADGRF1 (adhesion G protein-coupled receptor F1)
- AHDC1 (AT-hook DNA binding motif containing 1)
- APLP1 (amyloid beta precursor like protein 1)
- ARHGEF26 (Rho guanine nucleotide exchange factor 26)
- BAHD1 (bromo adjacent homology domain containing 1)
- BBS10 (Bardet-Biedl syndrome 10)
- BDH1 (3-hydroxybutyrate dehydrogenase 1)
- C11orf68 (chromosome 11 open reading frame 68)
- CCNE1 (cyclin E1)
- CDH7 (cadherin 7)
- CDK3 (cyclin dependent kinase 3)
- CEP70 (centrosomal protein 70)
- CHEK2 (checkpoint kinase 2)
- CLUHP3 (CLUH pseudogene 3)
- CPA4 (carboxypeptidase A4)
- CTSK (cathepsin K)
- CYP26B1 (cytochrome P450 family 26 subfamily B member 1)
- DDX54 (DEAD-box helicase 54)
- DEF6 (DEF6 guanine nucleotide exchange factor)
- DNAJC28 (DnaJ heat shock protein family (Hsp40) member C28)
- EHD3 (EH domain containing 3)
- ELP6 (elongator acetyltransferase complex subunit 6)
- ELSPBP1 (epididymal sperm binding protein 1)
- EPN3 (epsin 3)
- F3 (coagulation factor III, tissue factor)
- FRAT2 (FRAT regulator of Wnt signaling pathway 2)
- GALK1 (galactokinase 1)
- GLDC (glycine decarboxylase)
- GRAMD4 (GRAM domain containing 4)
- H1-3 (H1.3 linker histone, cluster member)
- H2BC11 (H2B clustered histone 11)
- HYMAI (hydatidiform mole associated and imprinted)
- IPPK (inositol-pentakisphosphate 2-kinase)
- IRF9 (interferon regulatory factor 9)
- KIAA0513 (KIAA0513)
- LNPEP (leucyl and cystinyl aminopeptidase)
- LONRF3 (LON peptidase N-terminal domain and ring finger 3)
- LRP5 (LDL receptor related protein 5)
- LRP5L (LDL receptor related protein 5 like (pseudogene))
- MAGEF1 (MAGE family member F1)
- MAP1S (microtubule associated protein 1S)
- MFGE8 (milk fat globule EGF and factor V/VIII domain containing)
- MMP1 (matrix metallopeptidase 1)
- MOCS3 (molybdenum cofactor synthesis 3)
- MON1B (MON1 vesicular trafficking associated B)
- MOXD1 (monooxygenase DBH like 1)
- MTERF4 (mitochondrial transcription termination factor 4)
- MUM1
- MYO1D (myosin ID)
- NBEAL2 (neurobeachin like 2)
- NOL12 (nucleolar protein 12)
- NOL6 (nucleolar protein 6)
- NT5DC3 (5'-nucleotidase domain containing 3)
- NT5M (5',3'-nucleotidase, mitochondrial)
- OPA3 (outer mitochondrial membrane lipid metabolism regulator OPA3)
- PCF11 (PCF11 cleavage and polyadenylation factor subunit)
- PLCD1 (phospholipase C delta 1)
- POMT1 (protein O-mannosyltransferase 1)
- PPP2R2D (protein phosphatase 2 regulatory subunit Bdelta)
- PTPN6 (protein tyrosine phosphatase non-receptor type 6)
- RCOR3 (REST corepressor 3)
- RGS17 (regulator of G protein signaling 17)
- RIN1 (Ras and Rab interactor 1)
- RNF2 (ring finger protein 2)
- RPP25 (ribonuclease P/MRP subunit p25)
- SAMD9 (sterile alpha motif domain containing 9)
- SCARA3 (scavenger receptor class A member 3)
- SETBP1 (SET binding protein 1)
- SIGLEC15 (sialic acid binding Ig like lectin 15)
- SLC22A4 (solute carrier family 22 member 4)
- SLC25A10 (solute carrier family 25 member 10)
- SLC35E3 (solute carrier family 35 member E3)
- SLITRK5 (SLIT and NTRK like family member 5)
- SMAD7 (SMAD family member 7)
- SMYD3 (SET and MYND domain containing 3)
- TARBP1 (tRNA guanosine 2 -O-methyltransferase TARBP1)
- TASP1 (taspase 1)
- TMEM53 (transmembrane protein 53)
- TRIM13 (tripartite motif containing 13)
- TRIM21 (tripartite motif containing 21)
- TRIM9 (tripartite motif containing 9)
- TUBA1A (tubulin alpha 1a)
- TUBA4A (tubulin alpha 4a)
- TUBB (tubulin beta class I)
- TUBB3 (tubulin beta 3 class III)
- TUBB4B (tubulin beta 4B class IVb)
- TXLNG (taxilin gamma)
- VPS35L (VPS35 endosomal protein sorting factor like)
- XPNPEP3 (X-prolyl aminopeptidase 3)
- ZKSCAN4 (zinc finger with KRAB and SCAN domains 4)
- ZNF230 (zinc finger protein 230)
- ZNF253 (zinc finger protein 253)
- ZNF350 (zinc finger protein 350)
- ZNF574 (zinc finger protein 574)
- ZNF675 (zinc finger protein 675)
- ZNF816 (zinc finger protein 816)
- ZNF84 (zinc finger protein 84)
- ZXDC (ZXD family zinc finger C)
